Organism: Homo sapiens
Source: BioGRID ORCS
Library: CRISPRn UPS targeted library (CRISPRn, knockout, Cas9)
Format: Pool, negative selection
Genes scored: 773
Analysis: Log2 Fold Change (L2FC)
Hit criterion: Score.1 (Log2FC) <= -2.0
Study: Xu P (2021), PMID 33156908

Hits (31):
- OTUD5 (OTU deubiquitinase 5): Log2FC -4.02
- SNRNP40 (small nuclear ribonucleoprotein U5 subunit 40): Log2FC -3.84
- NLE1 (notchless homolog 1): Log2FC -3.56
- ANAPC11 (anaphase promoting complex subunit 11): Log2FC -3.55
- CIAO1 (cytosolic iron-sulfur assembly component 1): Log2FC -3.4
- PRPF19 (pre-mRNA processing factor 19): Log2FC -3.2
- NUP43 (nucleoporin 43): Log2FC -3.07
- SMU1 (SMU1 DNA replication regulator and spliceosomal factor): Log2FC -2.96
- VHL (von Hippel-Lindau tumor suppressor): Log2FC -2.93
- COPS6 (COP9 signalosome subunit 6): Log2FC -2.89
- RTF2 (replication termination factor 2): Log2FC -2.88
- CDC23 (cell division cycle 23): Log2FC -2.8
- PRPF8 (pre-mRNA processing factor 8): Log2FC -2.77
- ANAPC1 (anaphase promoting complex subunit 1): Log2FC -2.77
- ARIH1 (ariadne RBR E3 ubiquitin protein ligase 1): Log2FC -2.75
- RBX1 (ring-box 1): Log2FC -2.72
- ANAPC2 (anaphase promoting complex subunit 2): Log2FC -2.65
- RBBP5 (RB binding protein 5, histone lysine methyltransferase complex subunit): Log2FC -2.65
- HUWE1 (HECT, UBA and WWE domain containing E3 ubiquitin protein ligase 1): Log2FC -2.57
- WDR12 (WD repeat domain 12): Log2FC -2.53
- SKP1 (S-phase kinase associated protein 1): Log2FC -2.43
- RBBP4 (RB binding protein 4, chromatin remodeling factor): Log2FC -2.41
- ZBTB17 (zinc finger and BTB domain containing 17): Log2FC -2.34
- PAFAH1B1 (platelet activating factor acetylhydrolase 1b regulatory subunit 1): Log2FC -2.33
- COPS5 (COP9 signalosome subunit 5): Log2FC -2.16
- USP39 (ubiquitin specific peptidase 39): Log2FC -2.13
- ZBTB11 (zinc finger and BTB domain containing 11): Log2FC -2.12
- USP37 (ubiquitin specific peptidase 37): Log2FC -2.1
- UHRF1 (ubiquitin like with PHD and ring finger domains 1): Log2FC -2.07
- ANAPC13 (anaphase promoting complex subunit 13): Log2FC -2.05
- KEAP1 (kelch like ECH associated protein 1): Log2FC -2

Screen: Essential genes in immature erythroblasts in HUDEP-2
From the text: Sequences with reduced representation after 8 days under expansion conditions represent proteins required for the survival and/or proliferation of immature erythroblasts
Cells: HUDEP-2 (Umbilical cord erythroid progenitor)
Setup: Timecourse, 8 Days
Phenotype: cell proliferation
